# BRD-A17883755_Lenalidomide_A549_6.0_h_177.6_um

Organism: Homo sapiens
Source: Harmonizome dataset LINCS L1000 CMAP Signatures of Differentially Expressed Genes for Small Molecules
Set type: small molecule perturbation
Association: gene-small molecule associations by differential expression of gene following small molecule perturbation
Measurement: gene expression by L1000 assay

Increased expression (34):
DNAJB1 SERPINE1 NFKBIA RGS2 KLF2 EIF5A GLUL NNMT TMT1A DDIT4 DEPP1 TSC22D3 FKBP5 VCAN ZBTB16 GADD45B HMGCS1 RGS1 GLRX 1060P11.3 EMP1 BCL6 NCOA4 SAT1 SESN1
PDK4 SCD DUSP1 ZFP36 SULT1C2 ACSL1 PER1 SFN CEBPD

Decreased expression (25):
WT1, IGFBP4, ID2, GSTM3, GPM6B, RAP1GAP, F2RL1, CDH11, CXCL1, ARL4C, TUBB2B, RELB, FOSL1, FLRT2, LXN, IER3, JUN, NELL2, CCL2, ERAP2, LCN2, PTGS2, CXCL8, MMP9, INAVA
